Organism: Homo sapiens
Source: Harmonizome dataset NIBR DRUG-seq U2OS MoA Box Gene Expression Profiles
Set type: drug perturbation
Association: gene-drug perturbation associations by differential expression of gene following drug perturbation
Measurement: gene expression by RNA-seq

Increased expression (85):
- RPS15 (ribosomal protein S15)
- FBXW5 (F-box and WD repeat domain containing 5)
- RPL37A (ribosomal protein L37a)
- MYL12B (myosin light chain 12B)
- PRAF2 (PRA1 domain family member 2)
- UBC (ubiquitin C)
- MANBAL (mannosidase beta like)
- CDC20 (cell division cycle 20)
- GNA12 (G protein subunit alpha 12)
- MFAP2 (microfibril associated protein 2)
- SURF1 (SURF1 cytochrome c oxidase assembly factor)
- COX8A (cytochrome c oxidase subunit 8A)
- APEH (acylaminoacyl-peptide hydrolase)
- URGCP-MRPS24 (URGCP-MRPS24 readthrough)
- MYL2 (myosin light chain 2)
- BCAR1 (BCAR1 scaffold protein, Cas family member)
- RHOG (ras homolog family member G)
- LMNA (lamin A/C)
- RPL18A (ribosomal protein L18a)
- MRPL37 (mitochondrial ribosomal protein L37)
- CIB1 (calcium and integrin binding 1)
- PYCR3 (pyrroline-5-carboxylate reductase 3)
- PHPT1 (phosphohistidine phosphatase 1)
- EIF5AL1 (eukaryotic translation initiation factor 5A like 1)
- OLFML3 (olfactomedin like 3)
- PPDPF (pancreatic progenitor cell differentiation and proliferation factor)
- PRPF31 (pre-mRNA processing factor 31)
- DYNLRB1 (dynein light chain roadblock-type 1)
- TNNT1 (troponin T1, slow skeletal type)
- UNC13D (unc-13 homolog D)
- KRT17 (keratin 17)
- PDZD2 (PDZ domain containing 2)
- ANLN (anillin, actin binding protein)
- RAD9A (RAD9 checkpoint clamp component A)
- VPS28 (VPS28 subunit of ESCRT-I)
- CALR (calreticulin)
- MICOS13 (mitochondrial contact site and cristae organizing system subunit 13)
- NDUFA13 (NADH:ubiquinone oxidoreductase subunit A13)
- MVP (major vault protein)
- UPP1 (uridine phosphorylase 1)
- PCOLCE (procollagen C-endopeptidase enhancer)
- LGALS1 (galectin 1)
- NDUFA11 (NADH:ubiquinone oxidoreductase subunit A11)
- GSDMD (gasdermin D)
- CAPNS1 (calpain small subunit 1)
- PLEC (plectin)
- KRT75 (keratin 75)
- XRCC1 (X-ray repair cross complementing 1)
- AXL (AXL receptor tyrosine kinase)
- SEC61A1 (SEC61 translocon subunit alpha 1)
- TAGLN2 (transgelin 2)
- KEAP1 (kelch like ECH associated protein 1)
- URM1 (ubiquitin related modifier 1)
- LMF2 (lipase maturation factor 2)
- RPL31 (ribosomal protein L31)
- PRPF8 (pre-mRNA processing factor 8)
- RPS5 (ribosomal protein S5)
- UBXN1 (UBX domain protein 1)
- CENPB (centromere protein B)
- FAAP20 (FA core complex associated protein 20)
- POLR2E (RNA polymerase II, I and III subunit E)
- SLC35B2 (solute carrier family 35 member B2)
- SCAND1 (SCAN domain containing 1)
- MYBL2 (MYB proto-oncogene like 2)
- TMEM9 (transmembrane protein 9)
- VIM (vimentin)
- ECH1 (enoyl-CoA hydratase 1)
- TAF10 (TATA-box binding protein associated factor 10)
- NDUFB10 (NADH:ubiquinone oxidoreductase subunit B10)
- TUBB6 (tubulin beta 6 class V)
- SNRPB (small nuclear ribonucleoprotein polypeptides B and B1)
- WDR46 (WD repeat domain 46)
- SSR4 (signal sequence receptor subunit 4)
- YDJC (YdjC chitooligosaccharide deacetylase homolog)
- TCOF1 (treacle ribosome biogenesis factor 1)
- CAVIN1 (caveolae associated protein 1)
- PPP1R35 (protein phosphatase 1 regulatory subunit 35)
- SEMA7A (semaphorin 7A (JohnMiltonHagen blood group))
- ZDHHC8 (zDHHC palmitoyltransferase 8)
- BUD31 (BUD31 spliceosome associated protein)
- PEX14 (peroxisomal biogenesis factor 14)
- CHMP2A (charged multivesicular body protein 2A)
- HCFC2 (host cell factor C2)
- UCK2 (uridine-cytidine kinase 2)
- DMKN (dermokine)

Decreased expression (158):
LRRFIP1, UACA, CCNY, ELP6, TMED10, RPL12, ENTR1, GNAS, MTCH1, LARP6, NBEAL1, POMZP3, EIF1, OCIAD2, RRAD, TXNL4A, TARDBP, COMMD6, SMIM10L1, PRAME, RPL3, ACTG1, HNRNPAB, ARPC2, STAU1,
NDUFAF8, CLPTM1L, EEF1D, RNF7, PRPSAP1, NME4, PFDN1, EEF1A1, PARP3, SLC25A38, ARPC1B, ARMC10, AKR1B1, PJA1, COX6C, TMED2, GPX1, NQO1, SDF2L1, RPS8, RSL24D1, EIF3I, RBBP6, TPT1, GUCD1,
USP14, NCBP2, FTSJ1, RPL6, PPP4R1, BEX2, RPL4, SLC66A2, TPM1, RPL23, TRAPPC4, KTN1, COX7A2, SMG1, EIF3M, MED6, S100A10, PIM3, EIF3L, NDRG2, KANK1, ANP32B, POLGARF, RPL36AL, SLIRP,
ATXN2, SNRNP25, DHRS2, EBNA1BP2, CALM2, NR1H3, CCNO, SNRPC, SRSF4, RPL11, PURB, RPL23A, CIAO2A, CBX5, PLPBP, RPS12, QDPR, SDHB, PHAX, HDDC2, ERCC6L2, MYL12A, TRIR, COPRS, TACR1,
UBE2V2, PITPNA, COBL, HNRNPD, RPA3, SMARCAL1, CAPN10, CCT5, USP37, RPL29, PPP2R2C, FLT3LG, C21orf58, TMEM203, TAF1D, CYTH1, RPS19BP1, WDR77, OGFOD3, CDK4, MRPL34, BCL7B, TCFL5, TSEN34, MED28,
RPS23, SRSF7, PXDN, PSMB9, MPC1, HEBP2, B4GALNT4, TLCD5, ZFYVE26, METAP1, SCARB2, POP5, MAGEA4, TMEM158, MOB3C, SWI5, ATP6V1G1, COMMD7, ZXDB, SRSF3, ZC3H7A, CHCHD2, YBX3, AKAP8, MRPL13,
KLHL21, ACTN1, AKR7A2, ISCU, COTL1, PARD3, SLC30A5, NAA40

Gene set: AB-12-PP61_0.1uM
Dose=0.1uM, 4-(2,6-difluoro-4-(3-(1-(piperidin-4-yl)-1H-pyrazol-4-yl)quinoxalin-5-yl)benzyl)morpholine, Jak2 Inhibitors targeting JAK1, JAK2, JAK3, TYK2 (Novartis, 46398810)
Link: https://pubchem.ncbi.nlm.nih.gov/compound/46398810
